HAPLN3
Homo sapiens, Harmonizome dataset CM4AI KOLF21J CRISPRi Gene Perturbation Atlas

hyaluronan and proteoglycan link protein 3 (NCBI Entrez Gene Database, 145864)

Set type: gene perturbation
Association: gene-gene perturbation associations by differential expression of gene A following perturbation of gene B
Measurement: gene expression by RNA-seq

Increased expression (233):
ATP13A5 SCG2 SLC46A3 FABP1 PCDHB7 SLC35G6 ZNF467 TM4SF1 HES4 RRAD SLC25A41 CHRNG SLC6A2 COL19A1 GJA3 SIX3 SLFN11 ELF4 PDE6C NAPSA LRRD1 HTR6 EQTN PAX8 RSPO1
LRRC61 TBATA HYPK BFSP2 SLC39A12 MYO16 MYO1G FAM9C CTRB2 DHRS9 SPDYE11 SYCE3 ADH1A KCNMB1 KCNRG TRPV5 ARSI CACNG1 C2orf80 C15orf62 ACVRL1 OCSTAMP GALP REELD1 RHCE
KRT86 TAF9B ANO3 BDKRB2 FCMR XKR3 OR52E5 F5 CLEC6A GPX6 EIF2S3B CIMAP1B LOC122526780 MDFIC2 CFAP276 CFAP299 ELOA2 JAML RTL9 DNAI7 ELOC SLC22A8 NDP MIP GDF10
CCDC92 ZIC4 C10orf67 OR51B5 IL31RA CLIP4 HPR EDAR C1QTNF2 FAM186A RNF183 BEST4 COX8C NPIPB7 VCX3B PGA5 FOXI2 EXOC3L1 ARMS2 SPDYC LGALS7B ISLR2 TBPL2 TAS2R50 WFDC6
ADAM2 DVL2 NIPAL4 IL36R GABRR3 RANBP3L LMOD3 MUC15 AGXT2 DPRX CABP7 APOB LRRC46 KCNK2 ARHGAP20 RAD21L1 RGS11 SUPT20HL2 S100A14 C11orf96 IL11 GRIN3B MSMP ERVV-1 ABLIM3
OPTC CPN2 C1orf185 SMPD1 TEX29 LY6G6C UPK1A ZNF658 RBBP8NL ANKS4B HLA-DQA1 PRR35 SMIM17 DLX3 CTSO SOSTDC1 AKR7A3 TCAP MOG PHOX2A BIN2 CD69 IFNK TEX35 GPER1
TMPRSS13 GRAP2 POTEI LAMP5 WFDC10A LRRC74A CLPSL1 IL37 POPDC2 GPBAR1 TMIGD2 PRSS54 HSF4 DBH IRX5 CASS4 MS4A12 CACNG3 LOXL4 CHST5 STMND1 IHH GPX1 SAMD15 APOBEC3D
GLIPR1L1 TIAM2 LMO3 BORCS8 SLC16A6 BMP5 EFCAB8 TRIT1 CD83 NDUFB11 SYT13 GALNT14 TMBIM4 NKPD1 OR11A1 TAPT1 MPC1 TXNIP PANO1 ERVW-1 APOBEC3F APCDD1 PPFIA4 FGF18 PJA1
KLHL12 IQCK TOMM20L PNPO SEPTIN11 SRM PDIA4 LCMT2 CYB5R2 PDLIM7 MIS12 GAPDH MTREX REST IQCH PCDH10 SOX10 ING1 PGM2 CHMP5 SQLE TPM4 NBPF15 WIPI1 OSCP1
BAIAP2L1 ABHD12 GRPR APOOL TOMM40 ZNF805 NRM SPATA17

Decreased expression (83):
- SLC16A11 (solute carrier family 16 member 11)
- TMEM88 (transmembrane protein 88)
- KCNK15 (potassium two pore domain channel subfamily K member 15)
- TEX38 (testis expressed 38)
- CLCNKB (chloride voltage-gated channel Kb)
- CD8B (CD8 subunit beta)
- TRPM1 (transient receptor potential cation channel subfamily M member 1)
- POTEF (POTE ankyrin domain family member F)
- ZNF524 (zinc finger protein 524)
- FDXACB1 (ferredoxin-fold anticodon binding domain containing 1)
- AOC1 (amine oxidase copper containing 1)
- SGMS2 (sphingomyelin synthase 2)
- PON3 (paraoxonase 3)
- DRICH1 (aspartate rich 1)
- PTPRQ (protein tyrosine phosphatase receptor type Q)
- OVOL3 (ovo like zinc finger 3)
- PRSS35 (serine protease 35)
- SPMIP10 (sperm microtubule inner protein 10)
- LECT2 (leukocyte cell derived chemotaxin 2)
- SAMD11 (sterile alpha motif domain containing 11)
- PITX3 (paired like homeodomain 3)
- PRSS50 (serine protease 50)
- H3C1 (H3 clustered histone 1)
- MB (myoglobin)
- CDH26 (cadherin 26)
- STRIT1 (small transmembrane regulator of ion transport 1)
- IGSF6 (immunoglobulin superfamily member 6)
- GSDMA (gasdermin A)
- SIAH3 (siah E3 ubiquitin protein ligase family member 3)
- IQANK1 (IQ motif and ankyrin repeat containing 1)
- DRD3 (dopamine receptor D3)
- CASTOR1 (cytosolic arginine sensor for mTORC1 subunit 1)
- CXCR2 (C-X-C motif chemokine receptor 2)
- UBE2L5 (ubiquitin conjugating enzyme E2 L5)
- OSGEPL1 (O-sialoglycoprotein endopeptidase like 1)
- DPPA5 (developmental pluripotency associated 5)
- FAM124A (family with sequence similarity 124 member A)
- MPZL2 (myelin protein zero like 2)
- FAM133A (family with sequence similarity 133 member A)
- BLOC1S6 (biogenesis of lysosomal organelles complex 1 subunit 6)
- GID8 (GID complex subunit 8 homolog)
- C11orf42 (chromosome 11 open reading frame 42)
- CD63 (CD63 molecule)
- CDIP1 (cell death inducing p53 target 1)
- VASN (vasorin)
- MED30 (mediator complex subunit 30)
- AARS2 (alanyl-tRNA synthetase 2, mitochondrial)
- MROH9 (maestro heat like repeat family member 9)
- TCAF1 (TRPM8 channel associated factor 1)
- LYRM9 (LYR motif containing 9)
- DUSP22 (dual specificity phosphatase 22)
- GALR1 (galanin receptor 1)
- TMEM183A (transmembrane protein 183A)
- ESYT2 (extended synaptotagmin 2)
- SEH1L (SEH1 like nucleoporin)
- RPRD2 (regulation of nuclear pre-mRNA domain containing 2)
- ALDH16A1 (aldehyde dehydrogenase 16 family member A1)
- CAPZA1 (capping actin protein of muscle Z-line subunit alpha 1)
- PPP1R9B (protein phosphatase 1 regulatory subunit 9B)
- NRN1L (neuritin 1 like)
- MSH5 (mutS homolog 5)
- PLSCR4 (phospholipid scramblase 4)
- RPL31 (ribosomal protein L31)
- EIF2AK1 (eukaryotic translation initiation factor 2 alpha kinase 1)
- MMP26 (matrix metallopeptidase 26)
- ANGPTL4 (angiopoietin like 4)
- SIT1 (signaling threshold regulating transmembrane adaptor 1)
- C4orf51 (chromosome 4 open reading frame 51)
- ACTA2 (actin alpha 2, smooth muscle)
- PROX1 (prospero homeobox 1)
- SIKE1 (suppressor of IKBKE 1)
- NIN (ninein)
- WNK3 (WNK lysine deficient protein kinase 3)
- CYP46A1 (cytochrome P450 family 46 subfamily A member 1)
- TMEM221 (transmembrane protein 221)
- MOSMO (modulator of smoothened)
- CMKLR2 (chemerin chemokine-like receptor 2)
- LOC107985101 (uncharacterized LOC107985101)
- C19orf33 (chromosome 19 open reading frame 33)
- BRF1 (BRF1 general transcription factor IIIB subunit)
- TMEM59 (transmembrane protein 59)
- ZDHHC22 (zDHHC palmitoyltransferase 22)
- PALS2 (protein associated with LIN7 2, MAGUK p55 family member)
